Gene list: Febuxostat
Species: Homo sapiens
Database: Harmonizome dataset DeepCoverMOA Drug Mechanisms of Action
Link: https://pubchem.ncbi.nlm.nih.gov/compound/134018
Set type: drug perturbation
Association: gene-small molecule associations by differential expression of gene following small molecule perturbation
Measurement: protein expression by mass spectrometry

High expression (99):
KLHL23, TNFRSF21, HGH1, SYCP1, ZDHHC8, SPC24, CCNE1, GABPB1, IFIT1, SPEG, FAM219B, TANK, DCAKD, NFKBIE, DNAJC24, HEMK2, NIPA2, ZNF672, BRF2, FANCC, ANKRD13B, FAM177A1, DIXDC1, MYL3, JPT1,
RPUSD1, DNAL4, KCTD12, ATP8B1, TTLL5, N4BP2L2, POLR1H, DKK1, WNT10B, NEK2, IER5, DNM1L, ALG13, CDC20, SOX4, FBXO10, UBE2A, CDC25A, ABHD17C, CLK2, PAFAH1B2, PABIR1, TRPM7, MAP4K4, COPRS,
KLF10, CHCHD2P9, UBE2R2, HEBP2, NAGS, TRAF5, BAIAP2, TOB2, TRMO, IFT43, PSRC1, ANAPC11, LMF1, ZRANB1, CD82, TCF7L2, LACC1, KLHL17, H2AC18, LRRK1, AXIN2, DNAAF2, ZNF335, GPD1, RNF114,
VAMP8, JMJD4, TNS4, IP6K1, AMD1, TMUB2, SPIN4, TRIM16, ELFN1, UBE2D3, TMEM39A, DNAH6, YAP1, TRIB1, KIAA0825, POLR2I, TPM2, EMC10, ESYT2, TYW2, HMBOX1, FRS2, NUDT8, TSR2

Low expression (98):
- C7 (complement C7)
- DNAH12 (dynein axonemal heavy chain 12)
- HMCN1 (hemicentin 1)
- LTBP3 (latent transforming growth factor beta binding protein 3)
- MNX1 (motor neuron and pancreas homeobox 1)
- NRP1 (neuropilin 1)
- RFNG (RFNG O-fucosylpeptide 3-beta-N-acetylglucosaminyltransferase)
- DHRS3 (dehydrogenase/reductase 3)
- KLHL15 (kelch like family member 15)
- PLAUR (plasminogen activator, urokinase receptor)
- ZG16B (zymogen granule protein 16B)
- FKRP (fukutin related protein)
- PLIN2 (perilipin 2)
- ROGDI (rogdi atypical leucine zipper)
- SLC39A11 (solute carrier family 39 member 11)
- SPTA1 (spectrin alpha, erythrocytic 1)
- ATP9A (ATPase phospholipid transporting 9A)
- CCDC9B (coiled-coil domain containing 9B)
- MAN2C1 (mannosidase alpha class 2C member 1)
- NDUFA11 (NADH:ubiquinone oxidoreductase subunit A11)
- ELF3 (E74 like ETS transcription factor 3)
- GDF15 (growth differentiation factor 15)
- BTBD3 (BTB domain containing 3)
- FBXL3 (F-box and leucine rich repeat protein 3)
- TACSTD2 (tumor associated calcium signal transducer 2)
- CCDC110 (coiled-coil domain containing 110)
- ULK1 (unc-51 like autophagy activating kinase 1)
- FBXL16 (F-box and leucine rich repeat protein 16)
- KLK6 (kallikrein related peptidase 6)
- DEPDC7 (DEP domain containing 7)
- ADSS1 (adenylosuccinate synthase 1)
- COL14A1 (collagen type XIV alpha 1 chain)
- PGGHG (protein-glucosylgalactosylhydroxylysine glucosidase)
- FBXL8 (F-box and leucine rich repeat protein 8)
- MCM9 (minichromosome maintenance 9 homologous recombination repair factor)
- LOXL2 (lysyl oxidase like 2)
- CAPZB (capping actin protein of muscle Z-line subunit beta)
- CCN2 (cellular communication network factor 2)
- MROH6 (maestro heat like repeat family member 6)
- HRH1 (histamine receptor H1)
- SERINC1 (serine incorporator 1)
- PAH (phenylalanine hydroxylase)
- IL13RA1 (interleukin 13 receptor subunit alpha 1)
- TINAGL1 (tubulointerstitial nephritis antigen like 1)
- PNPLA2 (patatin like domain 2, triacylglycerol lipase)
- RRAGC (Ras related GTP binding C)
- ODF2L (outer dense fiber of sperm tails 2 like)
- B3GALNT1 (beta-1,3-N-acetylgalactosaminyltransferase 1 (Globoside blood group))
- ZNF320 (zinc finger protein 320)
- SLC41A3 (solute carrier family 41 member 3)
- FN1 (fibronectin 1)
- MINDY4 (MINDY lysine 48 deubiquitinase 4)
- GIN1 (gypsy retrotransposon integrase 1)
- TMEM143 (transmembrane protein 143)
- GLI2 (GLI family zinc finger 2)
- DMAC2L (distal membrane arm assembly component 2 like)
- ABCD1 (ATP binding cassette subfamily D member 1)
- H6PD (hexose-6-phosphate dehydrogenase/glucose 1-dehydrogenase)
- KCTD18 (potassium channel tetramerization domain containing 18)
- SLC43A2 (solute carrier family 43 member 2)
- SCNN1A (sodium channel epithelial 1 subunit alpha)
- RHOQ (ras homolog family member Q)
- TNFAIP3 (TNF alpha induced protein 3)
- FAM241B (family with sequence similarity 241 member B)
- NR4A2 (nuclear receptor subfamily 4 group A member 2)
- MCTP2 (multiple C2 and transmembrane domain containing 2)
- ADIRF (adipogenesis regulatory factor)
- SPHK2 (sphingosine kinase 2)
- RDH10 (retinol dehydrogenase 10)
- BBS1 (Bardet-Biedl syndrome 1)
- ZNF646 (zinc finger protein 646)
- VTN (vitronectin)
- SRD5A3 (steroid 5 alpha-reductase 3)
- SERPINB1 (serpin family B member 1)
- BDP1 (BDP1 general transcription factor IIIB subunit)
- GLRX (glutaredoxin)
- TMC7 (transmembrane channel like 7)
- RAB19 (RAB19, member RAS oncogene family)
- ZNF532 (zinc finger protein 532)
- APOE (apolipoprotein E)
- ARHGAP23 (Rho GTPase activating protein 23)
- DXO (decapping exoribonuclease)
- S100A14 (S100 calcium binding protein A14)
- GID4 (GID complex subunit 4 homolog)
- SNAPIN (SNAP associated protein)
- BAZ2B (bromodomain adjacent to zinc finger domain 2B)
- MFSD6 (major facilitator superfamily domain containing 6)
- CFAP410 (cilia and flagella associated protein 410)
- MYOM2 (myomesin 2)
- CACNA1A (calcium voltage-gated channel subunit alpha1 A)
- THSD4 (thrombospondin type 1 domain containing 4)
- ATE1 (arginyltransferase 1)
- TMOD2 (tropomodulin 2)
- SIGIRR (single Ig and TIR domain containing)
- KDELR2 (KDEL endoplasmic reticulum protein retention receptor 2)
- RABAC1 (Rab acceptor 1)
- TRAK2 (trafficking kinesin protein 2)
- TBC1D12 (TBC1 domain family member 12)
